# XEN 103

Organism: Homo sapiens
Source: Enrichr library Proteomics Drug Atlas 2023
Set type: proteins whose abundance changes after treatment with a compound
Resource: https://www.nature.com/articles/s41587-022-01539-0

Up-regulated or higher (146):
ABL1 ADGRF1 ADGRL1 ADIPOR1 AKNA ALKBH1 AMBRA1 AP2A1 ARHGEF4 ATF3 ATP6V0A1 ATXN3 BBS2 BBS9 BHLHA15 BRCC3 CA8 CASZ1 CCAR2 CCM2 CCNYL1 CD151 CD55 CDC25B CDC5L
CDK11A CENPP CEP44 CERCAM CKB CLK4 CNTNAP1 CNTNAP3 CST3 CTDSPL CTPS1 CYBA CYP24A1 DBNL DENND4B DNAH5 DRC4 DUSP5 ELF2 FAM13A FAM234B FGFBP1 FMNL2 FOXP1 FRAS1
GALNT10 GLDC GOPC GORAB HOXB4 HSPA1L IFRD1 IGFBP3 INTS7 ITGB1BP1 JAG1 JMJD8 KBTBD11 KCTD2 LAMA2 LARP6 LCP1 LDLR LRP4 LRRC8B LTA4H MFAP3L MGRN1 MINDY2 MIPOL1
MLXIPL MON1B MRC2 MTA1 MTHFD2L NDUFAF6 NEK4 NFATC2 NFE2L1 NFE2L3 NPHP4 OGFOD3 OSBPL7 PCBP2 PDE4A PDGFC PDP2 PEX13 PIGX PJA2 PKHD1 PLAU PLEKHH3 POLR3B PTTG1IP
PUS10 PXMP4 RAD52 RBMX RGPD8 RGS12 RHOB SAMD4A SAV1 SBNO2 SCD SEC14L1 SEC61A1 SEL1L3 SHC4 SHFL SIVA1 SLC12A8 SLC1A4 SLC20A1 SLC30A5 SLC3A2 SMARCA2 SPIDR SREBF1
TBC1D9 TFDP2 TIMM17B TIPE1 TMEM230 TRIM9 TTC3 TTLL5 TXNDC9 ULBP1 VPS26A VWA3B WDR5B XDH ZBTB17 ZBTB41 ZFHX3 ZKSCAN4 ZNF165 ZNF729 ZSCAN20

Down-regulated or lower (146):
ABCB1 ABHD2 ADIRF ANAPC16 AP5Z1 API5 APOE ARL8A ATP5PF B4GALT2 BAG4 BCAS2 BORCS7 BRSK1 CABLES1 CALM2 CCND3 CCSER2 CHCHD4 CKS1B CKS2 CLTA CMC1 COA4 COQ10B
COX5A COX6B1 CRELD1 CSTB CSTF2 CSTF2T DBI DDX46 DOHH EIF4H EMC10 EPB41L4B ERH F13A1 FAM177A1 FAM219B FAM241B FBXL3 FBXO46 FEM1C FEN1 GATC GID8 GPAM GPR180
GPS2 GRAMD1A HEBP2 HGH1 HYPK IKBKG IL18 ISCA2 JPT1 KLHL15 LAMA3 LGALS1 LGALS3 LYPLA2 MALSU1 MINDY4 MRPL12 MTPN MYL6 NAP1L1 NDE1 NENF NFKBIE NUCB1 NUDT18
NUP62 OGFOD2 PAIP2 PEX19 PFDN6 PGRMC1 PHF1 POLR2I POMP PPP1R14B PPP1R3D PTMA PTMS PWP1 PXN PYCR3 PYGO2 RABEP2 RACK1 RCOR2 RHBDD1 RPA3 RPE RPL10 RPL11
RPL37 RPLP1 RPLP2 RTRAF SAYSD1 SDHA SEZ6L2 SF3B5 SKP1 SNRPC SP100 SQLE STMN2 SUMO2 TCF7 TIMM8A TIMM9 TLE2 TMCC1 TMEM179B TMEM200A TMEM222 TMSB10 TMX2 TNNC2
TOMM5 TPI1 TPM1 TPM2 TPM3 TPM4 TRIM4 TSTD1 TWSG1 TXN2 TXNL1 UBE2C UBE2E2 UBE2G2 UBQLN1 UBQLN2 UBQLN4 USP8 YAP1 ZNRD2 ZSCAN26
